CPC006 AGS 6H-ursolic acid-70.07
Homo sapiens, Enrichr library LINCS L1000 Chem Pert

Set type: genes differentially expressed after treatment with a drug or compound
Resource: https://clue.io/

Up-regulated or higher (91):
JMJD7, DLEC1, CD40, CAPN10, IFNA2, H2BC8, CHRDL1, HAVCR1, USP7, KIRREL1, MLEC, IFNW1, PTMA, TOR1AIP1, HFE, ETF1, ARMC1, NPBWR2, COL10A1, RPA1, XPO7, RPAIN, IDH3B, APMAP, AP2S1,
NRXN2, CLN5, CDH3, PMAIP1, NAXD, PPWD1, SASH3, MARS1, USP15, TBC1D1, TCP10L, CBFA2T2, IDUA, BRD3OS, AKAP13, ADAR, NR0B1, COPS8, NOTCH1, TM4SF1, NPHP4, ERAP1, DYNC1LI2, NOS2, CHMP3,
ACAA2, AK2, GNB1L, MLN, ADRB3, ADH5, ASB4, RARB, DLGAP4, IGHM, ITSN1, NPEPL1, KIAA0894, SMYD3, CLPX, EHD1, GNA15, DTX2, KIF18B, DTNA, IL16, AOX1, FAM182B, ZNF451, PHKA1,
ATXN10, ADGRG1, AKTIP, REEP4, TOX4, PRX, UBE2C, FLJ42627, WDR83OS, SPATA6, NR0B2, ADRA1A, RREB1, PROM1, SPDL1, NRP2

Down-regulated or lower (52):
- CREM (cAMP responsive element modulator)
- ITCH (itchy E3 ubiquitin protein ligase)
- TARBP1 (tRNA guanosine 2 -O-methyltransferase TARBP1)
- LCOR (ligand dependent nuclear receptor corepressor)
- ZZEF1 (zinc finger ZZ-type and EF-hand domain containing 1)
- TBPL1 (TATA-box binding protein like 1)
- AP3S2 (adaptor related protein complex 3 subunit sigma 2)
- CENPN (centromere protein N)
- ADCY2 (adenylate cyclase 2)
- CRYZ (crystallin zeta)
- APBB2 (amyloid beta precursor protein binding family B member 2)
- HDAC6 (histone deacetylase 6)
- CHD7 (chromodomain helicase DNA binding protein 7)
- HLA-DRA (major histocompatibility complex, class II, DR alpha)
- PYY (peptide YY)
- NTRK2 (neurotrophic receptor tyrosine kinase 2)
- ZYX (zyxin)
- EHD3 (EH domain containing 3)
- DDX17 (DEAD-box helicase 17)
- BABAM2 (BRISC and BRCA1 A complex member 2)
- STAMBP (STAM binding protein)
- DOP1A (DOP1 leucine zipper like protein A)
- GSTM1 (glutathione S-transferase mu 1)
- AMPD2 (adenosine monophosphate deaminase 2)
- AKAP13 (A-kinase anchoring protein 13)
- KRT12 (keratin 12)
- AMPD1 (adenosine monophosphate deaminase 1)
- HEMK1 (HemK methyltransferase 1, mitochondrial release factors N(5)-glutamine)
- STX1A (syntaxin 1A)
- BAHD1 (bromo adjacent homology domain containing 1)
- ZSCAN16 (zinc finger and SCAN domain containing 16)
- ANXA11 (annexin A11)
- ZSCAN12 (zinc finger and SCAN domain containing 12)
- JADE2 (jade family PHD finger 2)
- ARHGAP26 (Rho GTPase activating protein 26)
- ASMT (acetylserotonin O-methyltransferase)
- ARHGAP35 (Rho GTPase activating protein 35)
- AAK1 (AP2 associated kinase 1)
- REX1BD (required for excision 1-B domain containing)
- EIF4B (eukaryotic translation initiation factor 4B)
- CEP290 (centrosomal protein 290)
- ALDH7A1 (aldehyde dehydrogenase 7 family member A1)
- ADGRB1 (adhesion G protein-coupled receptor B1)
- RECK (reversion inducing cysteine rich protein with kazal motifs)
- EGFR (epidermal growth factor receptor)
- GABRA4 (gamma-aminobutyric acid type A receptor subunit alpha4)
- TDRD3 (tudor domain containing 3)
- HADHA (hydroxyacyl-CoA dehydrogenase trifunctional multienzyme complex subunit alpha)
- DDR2 (discoidin domain receptor tyrosine kinase 2)
- GPR22 (G protein-coupled receptor 22)
- GDPD5 (glycerophosphodiester phosphodiesterase domain containing 5)
- DNTTIP2 (deoxynucleotidyltransferase terminal interacting protein 2)
